# ACKR1

Organism: Homo sapiens
Source: CM4AI KOLF21J CRISPRi Gene Perturbation Atlas, Harmonizome

Up-regulated genes (230):
SPDYE6, PANX1, KLHDC1, SYP, SDR42E2, DOP1A, VXN, SCFD2, ITIH2, KCNN4, TGM1, ADTRP, PGGHG, FAM3D, CPB2, FAM209A, PLXNA4, TNFRSF9, TAF1, PRICKLE4, SI, WIPI2, ERFL, FAM153A, OR13G1,
FNDC8, ACKR2, MTNR1A, RTN4RL1, IL33, MUC6, TTYH2, POLA1, PAK5, ELN, BAHCC1, AMBP, CLEC18A, FAM234A, LRRC3C, SPACDR, NECTIN4, ELF4, SLC25A34, PLEK2, PF4V1, HAL, CDT1, TRIM31, CMTM1,
SLC31A2, SYNJ2, LRCOL1, ZNF606, OTOF, SYT5, AXDND1, ECM2, PLCH2, KCNJ8, LEKR1, TMEM196, NYAP2, NPY2R, CCDC60, CLEC4A, PRDM16, PRSS3, NT5DC4, CDHR4, FNDC9, EDEM1, NLRP1, POLD1, ANKRD55,
NRG2, VAX2, SPATA22, LSM4, DRC5, NIPSNAP1, SLC5A4, LGALS7B, TLR4, KIF12, PRAM1, DEF8, ZNF384, HTR4, ADAM12, KIAA1671, TMEM190, BASP1, RHCE, SPDYE5, ABCB11, ANKRD13C, TRMT13, ATR, FAM9B,
PPP1R3C, PROB1, ZBED6, MLLT10, MUC2, ADCK5, NCEH1, NUTM2F, PSMD11, IL17REL, RND2, SLC4A9, ARRDC2, MORF4L2, YTHDC2, ST3GAL4, MROH7, TARS1, ZACN, KLK6, SCRT2, LIMD1, CDKN2B, RAB3IL1, CYTIP,
AFF4, CH25H, ECSCR, F13A1, RIBC2, DEFB106B, SCN10A, SPEF1, CPXM1, ACBD3, CHSY1, H3C1, WDR6, EID3, MTTP, BTN3A2, SEZ6L, FAM240C, TMEM80, SIGLEC5, ASAH2, ATP7A, DDC, ACTA2, CRYZ,
ITIH4, C2CD4A, KCNIP3, CIMAP3, CCDC194, ARHGAP40, RERGL, CCDC87, RNF39, SLC6A20, WDR5B, ENTPD2, PDP1, WNT16, TP53AIP1, EMILIN1, NR5A1, NPFFR1, ADAT1, CXCL16, DGCR6, ABO, RFC1, GSTT2, CIAO3,
MATCAP2, ZPBP, SPHK1, HSF4, PRRT4, TMIGD3, PCDHGB7, GREP1, ESAM, CDH22, CNTN2, ARMC12, SMIM45, OXT, ARNT, ZNF436, USP40, SLC46A3, HNRNPA1L3, EBI3, YIPF6, CIST1, NPM2, SCX, CYP2D6,
TTLL6, POLR3GL, UNC13C, IGFL4, ZNF404, TMPRSS3, ELAVL4, NPPC, CLEC1A, PLA2G2A, CRTC1, H4C12, KAZALD1, NLRP6, SSTR1, CD8B2, ANKRD62, SHCBP1L, ATP2A1, ATP6V1H, AMER3, SPAG6, RAMP3, ARL13B, STOML1,
TFF3, CSNK2A3, CCDC78, TUBAL3, FBL
